# ZC3H14

Organism: Homo sapiens
Source: CM4AI KOLF21J CRISPRi Gene Perturbation Atlas, Harmonizome

Up-regulated genes (241):
ABCF2, ABCG5, ACTR3C, ADGRG1, AEBP2, AGAP2, AGXT2, AIFM2, AKR1C2, ALG10B, AMHR2, APLNR, B4GALNT2, BANP, BDKRB2, BLID, BLOC1S5, BTG4, BTK, C11orf91, C17orf78, C19orf67, C1orf53, C1QTNF6, CASS4,
CATSPER4, CCDC13, CCDC154, CCL27, CD200R1L, CD300A, CDC42EP3, CFAP68, CFAP97D2, CHCT1, CHORDC1, CIMAP2, CIMIP4, CIST1, CLCF1, CLDN23, CLEC19A, CLIC5, CNNM2, CNTD1, CORO7, CPHXL, CPSF4L, CRB1, CRYBA1,
CSF2RB, CX3CR1, CXCR2, CXorf58, CYP4F8, DAO, DEGS2, DNAAF1, DNAAF19, DRC12, DUXB, EBF4, EEPD1, ELAVL4, ELK3, ENDOU, EQTN, ETNPPL, FAM117B, FAM167A, FBXL18, FGFR4, FOXD3, GABRA6, GALK2,
GARIN1A, GCLC, GJA10, GLT6D1, GNG8, GPR6, H2AC1, HCST, HDAC2, HES2, HES4, HLA-DOB, HLA-DQA1, HLF, HNF1A, HPSE2, HRH1, HSD17B13, HSP90B1, HTR4, IAPP, IER5L, IFT22, IFT54, IL17C,
IMPG1, KHDC1L, KIAA1755, KISS1, KLF4, KRT19, KRT3, LCP2, LIPK, LMO1, LOC122539214, LONRF2, LRRCC1, LRRD1, LTB4R2, LTBP2, LTF, LY96, LYPD6B, MAN2B1, MAP4, MB, MBTD1, MEGF10-DT, MEIKIN,
MEP1B, MFAP4, MLANA, MPO, MS4A4A, MT1H, MYH15, MYLK4, MZF1, NCKAP1L, NEURL4, NHLRC1, NOTUM, NOVA1, NRN1, NXPE2, OASL, OLAH, OR10C1, OR1L6, OR4D2, OR7C1, OTOP2, OTUD6A, P2RX7,
P2RY2, PAGE2B, PATE4, PCDHGB1, PCDHGB5, PCP4, PDC, PDCL2, PDE7B, PECAM1, PEDS1, PFDN2, PLD6, POU3F4, POU6F2, PPP1R3G, PTP4A1, PTPRJ, RANBP17, RFPL2, RGCC, RIBC1, RIPOR2, RLF, RNASEL,
RNF39, S100A3, SCG2, SCGB3A1, SEMA3G, SEMA6D, SEPTIN12, SERPIND1, SF3B2, SIGLEC1, SIGLEC15, SIGLEC5, SIM1, SLC17A8, SLC22A6, SLC2A4RG, SLC30A4, SLC46A3, SLC4A1, SLC71A1, SMARCB1, SMPDL3A, SOHLH1, SPATA31H1, SPDYE2B,
SPINK9, SPTLC3, SRGN, ST3GAL2, STAC2, STAP1, SUSD2, TACSTD2, TEX101, THEM5, THSD8, TIGIT, TMC8, TMEM132D, TMEM235, TMPRSS12, TMPRSS6, TNN, TPPP3, TRADD, TRDN, TRPV5, TRPV6, TUBB8, UBA7,
UBE2QL1, UBR4, USH1G, VIT, VSIR, WNT11, YTHDF3, ZC2HC1C, ZC3H12D, ZER1, ZIC4, ZNF266, ZNF441, ZNF708, ZNF831, ZSCAN21
